LJP005 MDAMB231 24H-WH-4-025-0.12
Homo sapiens, Enrichr library LINCS L1000 Chem Pert

Set type: genes differentially expressed after treatment with a drug or compound
Resource: https://clue.io/

Up-regulated or higher (10):
FZD7, IGFBP2, MAPT, ORAI3, PDZK1IP1, SLC2A3, STC1, STC2, TCN1, TUBA1A

Down-regulated or lower (5):
- MMP1 (matrix metallopeptidase 1)
- IGFBP7 (insulin like growth factor binding protein 7)
- GLIPR1 (GLI pathogenesis related 1)
- SLC1A4 (solute carrier family 1 member 4)
- FABP5 (fatty acid binding protein 5)
